CPC014 A549 24H-ei-156-10.0
Homo sapiens, Enrichr library LINCS L1000 Chem Pert

Set type: genes differentially expressed after treatment with a drug or compound
Resource: https://clue.io/

Up-regulated or higher (111):
- AAK1 (AP2 associated kinase 1)
- ADAMTS8 (ADAM metallopeptidase with thrombospondin type 1 motif 8)
- AGER (advanced glycosylation end-product specific receptor)
- ARHGAP19 (Rho GTPase activating protein 19)
- ARHGAP33 (Rho GTPase activating protein 33)
- ARL6IP4 (ARF like GTPase 6 interacting protein 4)
- ASAP2 (ArfGAP with SH3 domain, ankyrin repeat and PH domain 2)
- ASMTL (acetylserotonin O-methyltransferase like)
- ATXN2L (ataxin 2 like)
- BBIP1 (BBSome interacting protein 1)
- CDC14A (cell division cycle 14A)
- CSF2RA (colony stimulating factor 2 receptor subunit alpha)
- DNAAF11 (dynein axonemal assembly factor 11)
- DNAJC6 (DnaJ heat shock protein family (Hsp40) member C6)
- DNM1L (dynamin 1L)
- DNMT1 (DNA methyltransferase 1)
- DNTTIP2 (deoxynucleotidyltransferase terminal interacting protein 2)
- DPT (dermatopontin)
- EDEM1 (ER degradation enhancing alpha-mannosidase like protein 1)
- EID1 (EP300 interacting inhibitor of differentiation 1)
- EIF4B (eukaryotic translation initiation factor 4B)
- ESR1 (estrogen receptor 1)
- GABBR2 (gamma-aminobutyric acid type B receptor subunit 2)
- GMNN (geminin DNA replication inhibitor)
- GSAP (gamma-secretase activating protein)
- HACL2 (2-hydroxyacyl-CoA lyase 2)
- HNRNPA3 (heterogeneous nuclear ribonucleoprotein A3)
- HSPA1L (heat shock protein family A (Hsp70) member 1 like)
- HTT (huntingtin)
- HUNK (hormonally up-regulated Neu-associated kinase)
- HUS1 (HUS1 checkpoint clamp component)
- ICA1 (islet cell autoantigen 1)
- ID4 (inhibitor of DNA binding 4)
- IFNGR1 (interferon gamma receptor 1)
- IGF2R (insulin like growth factor 2 receptor)
- IGFALS (insulin like growth factor binding protein acid labile subunit)
- IGKC (immunoglobulin kappa constant)
- IL22RA1 (interleukin 22 receptor subunit alpha 1)
- IL27RA (interleukin 27 receptor subunit alpha)
- IMPDH1 (inosine monophosphate dehydrogenase 1)
- IPPK (inositol-pentakisphosphate 2-kinase)
- IQGAP1 (IQ motif containing GTPase activating protein 1)
- ITGB5 (integrin subunit beta 5)
- JUN (Jun proto-oncogene, AP-1 transcription factor subunit)
- KCNJ12 (potassium inwardly rectifying channel subfamily J member 12)
- KCTD7 (potassium channel tetramerization domain containing 7)
- KDM6A (lysine demethylase 6A)
- KIF18A (kinesin family member 18A)
- KIF22 (kinesin family member 22)
- KLHL27 (kelch like family member 27)
- KRR1 (KRR1 small subunit processome component)
- LAMA2 (laminin subunit alpha 2)
- LAMP2 (lysosome associated membrane protein 2)
- LIMK2 (LIM domain kinase 2)
- LMO4 (LIM domain only 4)
- MAP4K5 (mitogen-activated protein kinase kinase kinase kinase 5)
- MAPKBP1 (mitogen-activated protein kinase binding protein 1)
- MEIS3P1 (Meis homeobox 3 pseudogene 1)
- MFNG (MFNG O-fucosylpeptide 3-beta-N-acetylglucosaminyltransferase)
- MT1G (metallothionein 1G)
- MTMR7 (myotubularin related protein 7)
- NAV2 (neuron navigator 2)
- NBR1 (NBR1 autophagy cargo receptor)
- NCAM1 (neural cell adhesion molecule 1)
- NOX4 (NADPH oxidase 4)
- NPM1 (nucleophosmin 1)
- NPY (neuropeptide Y)
- NR2E3 (nuclear receptor subfamily 2 group E member 3)
- NR4A3 (nuclear receptor subfamily 4 group A member 3)
- NRP1 (neuropilin 1)
- NSUN6 (NOP2/Sun RNA methyltransferase 6)
- NUDT18 (nudix hydrolase 18)
- OLFML2B (olfactomedin like 2B)
- PCMT1 (protein-L-isoaspartate (D-aspartate) O-methyltransferase)
- PDE4DIP (phosphodiesterase 4D interacting protein)
- PHC1 (polyhomeotic homolog 1)
- PLA2G2E (phospholipase A2 group IIE)
- PNOC (prepronociceptin)
- PPFIBP2 (PPFIB scaffold protein 2)
- PPIA (peptidylprolyl isomerase A)
- PRAMEF11 (PRAME family member 11)
- PRDM5 (PR/SET domain 5)
- PRNP (prion protein (Kanno blood group))
- PRPH (peripherin)
- PRPSAP2 (phosphoribosyl pyrophosphate synthetase associated protein 2)
- PTGDR (prostaglandin D2 receptor)
- PTPRO (protein tyrosine phosphatase receptor type O)
- PVALB (parvalbumin)
- PVR (PVR cell adhesion molecule)
- QKI (QKI, KH domain containing RNA binding)
- RAB3GAP2 (RAB3 GTPase activating non-catalytic protein subunit 2)
- RETSAT (retinol saturase)
- SEC63 (SEC63 protein translocation regulator)
- SERPINE1 (serpin family E member 1)
- STX1A (syntaxin 1A)
- TAF1D (TATA-box binding protein associated factor, RNA polymerase I subunit D)
- TAOK2 (TAO kinase 2)
- TBX10 (T-box transcription factor 10)
- TBXA2R (thromboxane A2 receptor)
- TCF12 (transcription factor 12)
- TCF3 (transcription factor 3)
- TCP10L3 (t-complex 10 like 3 (pseudogene))
- TEAD3 (TEA domain transcription factor 3)
- TGFBR2 (transforming growth factor beta receptor 2)
- TGM2 (transglutaminase 2)
- TM4SF1 (transmembrane 4 L six family member 1)
- TM9SF1 (transmembrane 9 superfamily member 1)
- TMPRSS3 (transmembrane serine protease 3)
- UCP3 (uncoupling protein 3)
- YRDC (yrdC N6-threonylcarbamoyltransferase domain containing)
- ZKSCAN4 (zinc finger with KRAB and SCAN domains 4)

Down-regulated or lower (168):
CALML5 GRB10 CREBL2 CHIC2 CDK10 PLS1 CNPPD1 PGM1 KLHL21 DSG2 ANKRD12 ADH5 ARF6 OXCT1 PHGDH ATP9A CFLAR HAND2 SHC1 CCDC144A DAG1 ECEL1 TPM1 EXOC7 ATRX
HPRT1 GLI2 HDGFL3 CDHR1 RAB21 BTC CD81 MYL9 APBB2 TBP MAP4K4 AIMP2 HCG4 BGN CA12 STAT5B TP53 ADCY10 HEBP1 DDR1 PSMD2 KCND3 GOLGB1 METRN B3GALT1
CD8A CD86 DIAPH1 ADAMTS2 ASCL1 ASH1L NOC2L FKBP4 CEP135 SCAND1 CANT1 DDX5 CIB2 NR1H2 DENR ARID5B CD59 GNG5 BCAT2 TMEM258 DNAJC4 CCND3 EP300 FGFR2 ARHGDIA
DNAJB4 CNTLN HTR3B ANKRD36BP2 SHB HEG1 RAB27A ELK4 CYLD ADRA1A E2F4 BHLHE40 CLN3 EVA1B BRCA2 UTP25 COL9A2 CGGBP1 ASPN CDSN SMNDC1 CD84 CBFB EHD1 ZNF586
CALM1 APOC4 TCEA2 SH3BP5 C9 PTK2B ATXN7L1 ZNF862 PLSCR1 ESRRA FBXO11 CACNA1I COPB2 ATP6V1D ARAP2 FOLH1 CEP83 DAXX ERGIC3 RAI14 SCP2 CCL19 C8A GATA3 METTL4
CDKL5 JMJD6 CASP3 CASKIN2 APEH GTF2E2 APOB FIRRM AUP1 BNC2 SLC35F6 HSPH1 CORO1A COPS8 CNOT4 POP4 RPL13A B4GALT3 ABHD2 TOR1A IQGAP1 SYNGR3 ESS2 MELK ABLIM1
FCAR DCAF6 CEACAM3 DSP PAPPA2 ARHGAP25 USP14 ARPP19 CRB1 F11R CHD3 EMX1 CAPRIN1 RPAP1 CHMP6 SOCS2 TIMP2 AMZ2
